Organism: Homo sapiens
Source: Enrichr library LINCS L1000 Chem Pert Consensus Sigs
Set type: genes differentially expressed after treatment with a drug or compound
Resource: https://maayanlab.cloud/sigcom-lincs/#/Download

Up-regulated or higher (245):
IFIT3, EML3, HMGB2, RRAS2, KLHL41, FMO1, ARL4C, MS4A6A, BPHL, F2RL1, ABCA1, PDLIM3, VLDLR, DCN, CD163, SIGLEC1, DKK1, RGS2, FLRT3, CEP170, PLAAT3, ATAD2, FLNC, EPHA3, POSTN,
MEIS2, CCNG2, PBX3, SUV39H1, JUP, DAPK1, SLC4A4, DES, ACVR1B, MPP1, NCAPD3, TNFSF10, KLK3, IRS2, KLK2, SCN3A, MME, ADNP, LYZ, RARRES1, ALDH1A1, NTS, SOAT1, CHIC2, ZNF211,
ATP10D, HHEX, TNNI1, TXNIP, RAD23B, HSPB8, DMXL2, NR3C1, BASP1, ARHGAP32, CASK, UBR2, EIF2S3, VPS37C, PSAT1, LDB3, PHF2, PCDH9, TUFT1, HDAC9, TMEM176B, MTUS1, AMIGO2, ZNF532, MNDA,
BACH2, S100A10, FHOD3, HS2ST1, TOR1B, DEGS1, ACTA1, TPD52L1, LGALS8, PRPH, PLOD2, AHNAK, CXCL9, MYL1, RIN2, MX1, TM4SF4, CXCL11, CTSS, PLBD1, PLCXD1, CDA, PLPP1, IFIT1, IGFBP6,
STK26, NRP1, DERL1, LGR5, TEAD1, DNMBP, ATP2A2, IFI6, SVIL, TMEM176A, VPS28, MSH6, MAOA, SNX7, PTBP2, PLK2, SLC25A37, ENPEP, MSL2, UCHL1, IGSF3, TNFAIP2, FBXL5, MB, TEX10,
PAFAH1B1, RTN2, SMPDL3A, DMD, MSRB2, CD200, TNNC2, BCHE, BRD3, COL15A1, TACSTD2, FGF13, ACTG2, RAB27A, ATG3, TMEM158, MPDZ, CALML5, COCH, AOX1, MAFB, TYROBP, CKM, KDM6A, MAP2K4,
AFF1, ZBTB18, ZNF586, HOMER3, FCN1, RGS17, TOR4A, CXCL10, TSPAN4, PKIA, FGL2, SECISBP2L, FZD2, PAX8, F13A1, ELK3, PRC1, PRP4K, MLLT3, TENM1, SLC43A3, SPATS2L, VIM, XPO7, RXRA,
TBC1D31, GALNT7, CHRDL1, CHTOP, SGMS1, FBXW2, ARPC3, PTPRE, DPYD, FCGR2B, REEP1, WDFY3, HLA-DOB, FCGR2C, NOTCH1, BMP4, IGF2BP3, DIP2C, RRP8, CHST2, PRPF4, DHX29, NBPF10, PHLDA2, PLAU,
ERO1A, CD14, LGR4, PDZK1, TXN, FGD6, TMEM123, SERPINB2, TRAPPC3, SMS, PCP4, SEC16A, COL4A5, DST, HLA-DQA1, SLN, BACH1, ACTC1, GALC, CST4, CHRNA1, SLC35F2, GNAL, TTN, TUBB2A,
ZNF185, THSD7A, NRCAM, ZNF217, PUDP, PSMD5, OAS3, RTN1, ABHD17B, HOXB6, L1CAM, ATP6V1B2, NOL3, NR1H2, KIAA0753, HTATIP2, EFR3A, SLC3A1, VSIG4, CARD10

Down-regulated or lower (247):
MAGEA3, TLR4, NPTXR, FKBP10, JAG1, LRRC23, CLIC5, CCL20, IFT27, TOB1, EDN1, ZYX, TCTN3, CSRP1, DCXR, TFRC, ISYNA1, ALDH6A1, IL7R, ADIRF, TBC1D16, CCDC85B, SCNN1A, EPHX1, CLEC2D,
NME1, PRR7, FIS1, CEMIP, ACP6, IFITM3, CLEC11A, GPC3, MREG, PCK1, SAMM50, NR1D2, ATP1B3, TXNDC9, GGH, EPS8, STXBP2, ADD3, BSG, SDC4, SSR4, NR4A2, TIMP3, NQO1, SLC26A3,
SERPINA5, CHPF, PRKACB, SV2A, ICAM3, ALB, ID1, MT1M, FABP6, EIF1AY, FASN, PCSK6, ETFB, ZMYND8, BCAM, FXYD3, CRLF1, EMX2, BEX1, COG2, MUC2, RPS27L, CYFIP2, CKB, LAGE3,
RHOB, TST, CLCA1, CPNE1, TFPT, PPP1R16B, AKR7A2, IGLL1, TMEM204, MMP3, ENPP2, EGR1, CHI3L1, TTLL12, GOLT1B, GPM6B, PLEKHB1, FABP4, CAP1, CST7, IMPDH2, RAP2A, XYLT1, CCN2, SLC38A1,
ZBTB16, DEFB1, PRDX2, MSLN, RPA3, RIPOR2, HSBP1, LY6H, CEBPA, DLD, NR4A1, SCGB1A1, NTRK2, MYH14, TNFAIP3, NBL1, WIPI1, PIGK, SPON1, JCHAIN, MAN2B1, STN1, MSX1, EBNA1BP2, IL17RB,
BTG3, NBEAL2, STC2, PEG3, CYTL1, PITPNC1, NPTX2, RPS4Y1, SERPINE2, PSMG1, MAGED1, CCDC69, MAGEA6, GALNT1, CD27, PON2, SEMA5A, SELENOP, PLIN2, XPNPEP1, NRN1, DHRS2, ITPKB, RAB13, CRELD2,
CLDN5, CYP4B1, JOSD1, POLR2K, KLF9, DHCR24, COL6A1, ISG20, DAD1, PAPSS2, SERPINA3, NFASC, CPT1A, SIRT3, APRT, KRT20, BPIFA1, TMEM45A, KLF2, CCNG1, KRT19, SEMA3A, SPRR3, MXRA7, MAP4K1,
PRKAR2B, GJA1, NOS3, ILK, LRRC15, PLPBP, DLK1, ATF3, CIB1, LTB, IFITM2, MGMT, COL2A1, ETNPPL, TSC22D1, ELN, TM4SF1, TENT5A, GNAS, CD52, RGS1, KRAS, CYCS, CXADR, RGCC,
NEBL, ALDH3B2, COX7A1, COPS7A, ITGBL1, ITM2C, CXCL13, BAALC, SLC26A2, GRAMD2B, RASGRP1, SOWAHC, FABP1, HMOX1, NUPR1, KIF5C, FKBP11, FBLN5, POU2AF1, ERG28, GRWD1, LDB2, MAGEA11, SDC2, ICAM2,
IL13RA2, RBM34, HSD11B2, SERPINI1, R3HDM4, MUC4, VWF, TRAPPC6A, VIPR1, PPP2R5E, TSPAN13, CAPZB, ID3, APOLD1, MAGEA4, CHST1, SEL1L3, PTPRCAP, PAPSS1, DAAM2, CBLB, RASA1

Gene set: Leucovorin
